# CPC014 HCC515 6H-s1173-10.0

Organism: Homo sapiens
Source: Enrichr library LINCS L1000 Chem Pert
Set type: genes differentially expressed after treatment with a drug or compound
Resource: https://clue.io/

Up-regulated or higher (60):
- ABR (ABR activator of RhoGEF and GTPase)
- ACTL6B (actin like 6B)
- ANKRD12 (ankyrin repeat domain 12)
- ARHGAP12 (Rho GTPase activating protein 12)
- ASRGL1 (asparaginase and isoaspartyl peptidase 1)
- BTBD2 (BTB domain containing 2)
- BTF3P11 (basic transcription factor 3 pseudogene 11)
- C11orf71 (chromosome 11 open reading frame 71)
- C2CD5 (C2 calcium dependent domain containing 5)
- C2orf68 (chromosome 2 open reading frame 68)
- C5 (complement C5)
- CALM1 (calmodulin 1)
- CAPN10 (calpain 10)
- CBLL1 (Cbl proto-oncogene like 1)
- CCDC25 (coiled-coil domain containing 25)
- CCNH (cyclin H)
- CD81 (CD81 molecule)
- CDH3 (cadherin 3)
- CDHR1 (cadherin related family member 1)
- CHRDL1 (chordin like 1)
- CLCNKB (chloride voltage-gated channel Kb)
- CLEC4A (C-type lectin domain family 4 member A)
- CLN3 (CLN3 lysosomal/endosomal transmembrane protein, battenin)
- COLQ (collagen like tail subunit of asymmetric acetylcholinesterase)
- COQ8A (coenzyme Q8A)
- CRB1 (crumbs cell polarity complex component 1)
- CUL5 (cullin 5)
- CYP2W1 (cytochrome P450 family 2 subfamily W member 1)
- CYTH1 (cytohesin 1)
- EBP (EBP cholestenol delta-isomerase)
- EIF3A (eukaryotic translation initiation factor 3 subunit A)
- ENTREP3 (endosomal transmembrane epsin interactor 3)
- EP300 (EP300 lysine acetyltransferase)
- ERG28 (ergosterol biosynthesis 28 homolog)
- ERLIN1 (ER lipid raft associated 1)
- EYA2 (EYA transcriptional coactivator and phosphatase 2)
- FAM182B (family with sequence similarity 182 member B)
- FBXL12 (F-box and leucine rich repeat protein 12)
- FTSJ1 (FtsJ RNA 2'-O-methyltransferase 1)
- FZD2 (frizzled class receptor 2)
- GLRX (glutaredoxin)
- GNB5 (G protein subunit beta 5)
- GNG5 (G protein subunit gamma 5)
- GOLGA1 (golgin A1)
- GRIK1 (glutamate ionotropic receptor kainate type subunit 1)
- ITGA8 (integrin subunit alpha 8)
- KANSL1L (KAT8 regulatory NSL complex subunit 1 like)
- KLHL9 (kelch like family member 9)
- LIG3 (DNA ligase 3)
- LOXL1 (lysyl oxidase like 1)
- NAXD (NAD(P)HX dehydratase)
- P2RY2 (purinergic receptor P2Y2)
- PROM1 (prominin 1)
- PTK2B (protein tyrosine kinase 2 beta)
- TBC1D1 (TBC1 domain family member 1)
- TLR5 (toll like receptor 5)
- TM4SF1 (transmembrane 4 L six family member 1)
- TRAPPC3 (trafficking protein particle complex subunit 3)
- TRIM13 (tripartite motif containing 13)
- ZKSCAN4 (zinc finger with KRAB and SCAN domains 4)

Down-regulated or lower (55):
- CARMIL1 (capping protein regulator and myosin 1 linker 1)
- DPP6 (dipeptidyl peptidase like 6)
- DTNB (dystrobrevin beta)
- KLHL21 (kelch like family member 21)
- LINC01565 (long independently transcribed non-coding RNA 1565)
- HDAC6 (histone deacetylase 6)
- CA4 (carbonic anhydrase 4)
- CBX8 (chromobox 8)
- SMNDC1 (survival motor neuron domain containing 1)
- AQP1 (aquaporin 1 (Colton blood group))
- ARMH3 (armadillo like helical domain containing 3)
- ALX3 (ALX homeobox 3)
- HNRNPAB (heterogeneous nuclear ribonucleoprotein A/B)
- AKR1C1 (aldo-keto reductase family 1 member C1)
- BRAP (BRCA1 associated protein)
- MTMR1 (myotubularin related protein 1)
- ATP2C1 (ATPase secretory pathway Ca2+ transporting 1)
- DOC2B (double C2 domain beta)
- CSRP2 (cysteine and glycine rich protein 2)
- CHMP1B (charged multivesicular body protein 1B)
- IPO13 (importin 13)
- HLA-DMA (major histocompatibility complex, class II, DM alpha)
- GNA11 (G protein subunit alpha 11)
- PRPF18 (pre-mRNA processing factor 18)
- NALF1 (NALCN channel auxiliary factor 1)
- CDC14B (cell division cycle 14B)
- CLINT1 (clathrin interactor 1)
- XBP1 (X-box binding protein 1)
- CLDN7 (claudin 7)
- ARHGAP35 (Rho GTPase activating protein 35)
- BHLHE40 (basic helix-loop-helix family member e40)
- HCN2 (hyperpolarization activated cyclic nucleotide gated potassium and sodium channel 2)
- CALU (calumenin)
- HOMER2 (homer scaffold protein 2)
- ATXN2L (ataxin 2 like)
- EMC7 (ER membrane protein complex subunit 7)
- ZNF821 (zinc finger protein 821)
- CDC40 (cell division cycle 40)
- EED (embryonic ectoderm development)
- HLA-DRA (major histocompatibility complex, class II, DR alpha)
- AKR1B1 (aldo-keto reductase family 1 member B)
- INPP1 (inositol polyphosphate-1-phosphatase)
- ABCA6 (ATP binding cassette subfamily A member 6)
- IPO9 (importin 9)
- FAM153A (family with sequence similarity 153 member A)
- PHKB (phosphorylase kinase regulatory subunit beta)
- AURKA (aurora kinase A)
- BCLAF1 (BCL2 associated transcription factor 1)
- ADAMTS7 (ADAM metallopeptidase with thrombospondin type 1 motif 7)
- FAM149B1 (family with sequence similarity 149 member B1)
- SH3BP5 (SH3 domain binding protein 5)
- AMACR (alpha-methylacyl-CoA racemase)
- DKK3 (dickkopf Wnt signaling pathway inhibitor 3)
- ATP5F1D (ATP synthase F1 subunit delta)
- FOXO1 (forkhead box O1)
